CPC019 A549 24H-BRD-A94377914-10.0
Homo sapiens, Enrichr library LINCS L1000 Chem Pert

Set type: genes differentially expressed after treatment with a drug or compound
Resource: https://clue.io/

Up-regulated or higher (106):
ESYT1, GHR, LMX1B, TRIM2, P4HA2, GNAS, GSTM1, HUS1, ARHGEF18, ALOX5AP, PDE3B, AGPAT1, ALG8, NPY, ACKR4, CCNA2, ALDH3A2, NEU2, WASHC3, PRDX6, CRISP1, ARHGAP11A, CALCRL, GAR1, CCND2,
VCAM1, GNAI3, ABI2, ODR4, MARS1, KBTBD11, EFR3B, PPP6R1, RENBP, EI24, CUL5, DOCK2, C2orf68, NPM1, ABCB6, RAD50, FBXO24, TAF1A, ITPR1, DMTN, RAC2, RELB, EN1, CCKBR, C9ORF38,
DHRS12, GALR2, APOE, CCHCR1, CACNA1D, CS, LRPAP1, ACOX1, COPS7B, DPT, CDYL, CHCHD7, DST, MAMLD1, DDX52, CEP76, LDB1, KLHL26, IGFBP1, SNX6, XK, EIF3A, ATP6AP2, MINDY1, FOSL2,
COPS8, AOX1, CLDN18, CIB2, EMG1, C2orf72, CAPRIN1, ATP2B1, ACO2, BTF3P11, GNAI2, DRD1, ARID1A, BIN3, ENDOU, TERF2IP, HUNK, BHMT2, ATXN2L, COL1A1, CLCN7, ELK1, EDA, FAM182B, ACAA2,
KATNA1, RTN3, FBXL12, RMC1, FSHB, GK

Down-regulated or lower (140):
GFI1B, ADAM5, ADGRE3, DEGS1, ALOX12, COL6A1, COL10A1, GAPDH, LOXL1, ASNS, IKBKE, HOXC4, GDI2, NMT1, FOLH1, EPHB1, FUBP1, PPP2R5D, ACOT13, FBXO11, CDH18, CDKL5, BAZ2A, ANKLE2, ATP6V1D,
ADAM11, NENF, JMJD6, TPM1, FGFR2, CYP3A4, ATXN7L1, P3H2, ARL3, ATP8B2, DDOST, ARHGAP26, CUL9, AASDHPPT, AMD1, C7, ALOX12B, GUCY1A2, AURKA, DSCC1, FGF18, ASPN, CHRNA4, LDB3, AMH,
DDR1, FPGT, CRK, GALE, TSPAN4, IL1B, ANKRD12, EED, RPA3, H2BC9, ALX3, IPO9, RPN1, OR7C1, BSPRY, GABRG2, OR10J1, GAS2, ANKHD1, ASB1, ARMC8, UTP25, STAT5B, CD52, CDV3,
ELMO1, DCAKD, ARHGAP25, NUDT21, FKBP1A, APEH, TIMM17B, FERMT2, MRPL19, IFNA2, CLCA1, CDC42EP3, HLA-DMA, CASP10, KIRREL1, ACTN4, EPO, VPS72, LYRM1, CRISP3, B3GALT1, BLK, CD84, CLIC3, ARSB,
OXCT1, LAGE3, GK, MRM2, HROB, CR2, CYP1A1, ANKRD27, CENPM, BMP6, AIMP2, ARHGEF40, PTPRC, RFX5, AGER, EIF4G1, TRAM2, H2AC8, SH3BP5, TMEM267, ARL1, TOP2A, CRB1, ZC2HC1C, USP14,
DAXX, CRY2, AKR1C1, GNPDA1, ITPK1, ABCE1, GPX7, SHB, GAS7, MVB12B, DBN1, RPL39L, APAF1, ADCY1, GMIP
